Set: Daidzin_SW 1271
Species: Homo sapiens
Database: Harmonizome dataset Tahoe Therapeutics Tahoe 100M Perturbation Atlas
Description: Daidzin perturbation in SW 1271 cell line (Tahoe Therapeutics)
Set type: drug perturbation
Association: gene-drug perturbation associations by differential expression of gene following drug perturbation
Measurement: gene expression by RNA-seq

Increased expression (100):
- ANKRD11 (ankyrin repeat domain 11)
- PTMA (prothymosin alpha)
- TOP2A (DNA topoisomerase II alpha)
- GOLGA4 (golgin A4)
- MYH9 (myosin heavy chain 9)
- ZNF292 (zinc finger protein 292)
- MKI67 (marker of proliferation Ki-67)
- PRELID2 (PRELI domain containing 2)
- HILPDA (hypoxia inducible lipid droplet associated)
- AGAP1 (ArfGAP with GTPase domain, ankyrin repeat and PH domain 1)
- CENPF (centromere protein F)
- SPAG9 (sperm associated antigen 9)
- RABGAP1 (RAB GTPase activating protein 1)
- ERO1A (endoplasmic reticulum oxidoreductase 1 alpha)
- TPX2 (TPX2 microtubule nucleation factor)
- NFAT5 (nuclear factor of activated T cells 5)
- NPM1 (nucleophosmin 1)
- SPTBN1 (spectrin beta, non-erythrocytic 1)
- SETD5 (SET domain containing 5)
- PABPC1 (poly(A) binding protein cytoplasmic 1)
- ANKRD36 (ankyrin repeat domain 36)
- SREK1 (splicing regulatory glutamic acid and lysine rich protein 1)
- FNDC3B (fibronectin type III domain containing 3B)
- ERBIN (erbb2 interacting protein)
- QKI (QKI, KH domain containing RNA binding)
- CCDC88A (coiled-coil and HOOK domain protein 88A)
- ARID2 (AT-rich interaction domain 2)
- JAK1 (Janus kinase 1)
- ANKRD37 (ankyrin repeat domain 37)
- INSIG1 (insulin induced gene 1)
- LMO7 (LIM domain 7)
- YME1L1 (YME1 like 1 ATPase)
- EEF1A1 (eukaryotic translation elongation factor 1 alpha 1)
- APOLD1 (apolipoprotein L domain containing 1)
- PRRC2C (proline rich coiled-coil 2C)
- LRRFIP1 (LRR binding FLII interacting protein 1)
- NAMPT (nicotinamide phosphoribosyltransferase)
- PUM2 (pumilio RNA binding family member 2)
- KIF5B (kinesin family member 5B)
- ADM (adrenomedullin)
- KCNMA1 (potassium calcium-activated channel subfamily M alpha 1)
- CAPRIN2 (caprin family member 2)
- CKAP5 (cytoskeleton associated protein 5)
- BABAM2 (BRISC and BRCA1 A complex member 2)
- BASP1 (brain abundant membrane attached signal protein 1)
- RAD23B (RAD23 nucleotide excision repair protein B)
- CALR (calreticulin)
- TPI1 (triosephosphate isomerase 1)
- DIAPH3 (diaphanous related formin 3)
- NHSL1 (NHS like 1)
- MGAT5 (alpha-1,6-mannosylglycoprotein 6-beta-N-acetylglucosaminyltransferase)
- BNIP3L (BCL2 interacting protein 3 like)
- MCTP1 (multiple C2 and transmembrane domain containing 1)
- TPM3 (tropomyosin 3)
- FAM168A (family with sequence similarity 168 member A)
- NCOA1 (nuclear receptor coactivator 1)
- ANP32B (acidic nuclear phosphoprotein 32 family member B)
- EML4 (EMAP like 4)
- HSP90AB1 (heat shock protein 90 alpha family class B member 1)
- ZMYND8 (zinc finger MYND-type containing 8)
- CEP250 (centrosomal protein 250)
- RBM6 (RNA binding motif protein 6)
- MACF1 (microtubule actin crosslinking factor 1)
- WWOX (WW domain containing oxidoreductase)
- DYNC1I2 (dynein cytoplasmic 1 intermediate chain 2)
- ZNF638 (zinc finger protein 638)
- CALU (calumenin)
- ITPR2 (inositol 1,4,5-trisphosphate receptor type 2)
- ABL1 (ABL proto-oncogene 1, non-receptor tyrosine kinase)
- FAR1 (fatty acyl-CoA reductase 1)
- NAV2 (neuron navigator 2)
- PNISR (PNN interacting serine and arginine rich protein)
- TMF1 (TATA element modulatory factor 1)
- TRA2A (transformer 2 alpha homolog)
- ESYT2 (extended synaptotagmin 2)
- DDX17 (DEAD-box helicase 17)
- MT2A (metallothionein 2A)
- SNX14 (sorting nexin 14)
- RBFOX2 (RNA binding fox-1 homolog 2)
- MSN (moesin)
- RPS6KC1 (ribosomal protein S6 kinase C1)
- HNRNPA2B1 (heterogeneous nuclear ribonucleoprotein A2/B1)
- GGT7 (gamma-glutamyltransferase 7)
- EIF5B (eukaryotic translation initiation factor 5B)
- MED4 (mediator complex subunit 4)
- CTNNB1 (catenin beta 1)
- ACTN1 (actinin alpha 1)
- MEF2A (myocyte enhancer factor 2A)
- HNRNPDL (heterogeneous nuclear ribonucleoprotein D like)
- KDM2A (lysine demethylase 2A)
- ARRDC3 (arrestin domain containing 3)
- RSF1 (remodeling and spacing factor 1)
- TRIM37 (tripartite motif containing 37)
- DDX42 (DEAD-box helicase 42)
- SLC2A3 (solute carrier family 2 member 3)
- USP47 (ubiquitin specific peptidase 47)
- MUSK (muscle associated receptor tyrosine kinase)
- ANLN (anillin, actin binding protein)
- GAPVD1 (GTPase activating protein and VPS9 domains 1)
- CDC42BPA (CDC42 binding protein kinase alpha)

Decreased expression (100):
LOC112694756 VIM DSCAM PHLDB2 ERC2 CD44 OSMR NCEH1 LDHA PNRC1 SERPINE2 NIPBL EGR1 TMSB10 PRH1 MBD5 FBXL2 FBXL7 GLS2 ANXA2 CRIM1 SEMA3C PHACTR4 JMJD1C RPL30
RPL35A ABL2 VCL BSG SRGAP1 SVIL BIRC2 BRIP1 TAS2R14 BDP1 TGFBR2 SEMA4B TTC3 GNAS SLC38A2 NABP1 CENPP HDLBP ASPH RPLP1 POLR2A IFIH1 REV3L PPIL4 IGFBP3
DNAH14 UBB SMYD3 APLP2 SPTAN1 CLASP2 NUFIP2 ZC3H12B CREBBP FSCN1 CDYL ZSWIM6 ITGA3 NBEAL1 NEDD4L ZFAND3 TEAD1 GNAQ RPL4 RAB1A NFE2L2 UQCC1 HSP90B1 PPFIA1 CTNND1
PTK2 PTPRK TRIO ZBTB44 RDX CCT4 HLA-C FKBP10 BZW1 SEMA3A CLIP1 CCDC82 EXOC2 ATM ETF1 SQSTM1 EIF4G2 FAF2 NALCN ERCC8 SOD2 NCAPD2 WSB1 ANKIB1 RYBP
